Organism: Homo sapiens
Source: Harmonizome dataset Tahoe Therapeutics Tahoe 100M Perturbation Atlas
Set type: drug perturbation
Association: gene-drug perturbation associations by differential expression of gene following drug perturbation
Measurement: gene expression by RNA-seq

Increased expression (100):
- RCOR1 (REST corepressor 1)
- EGFR (epidermal growth factor receptor)
- ACTG1 (actin gamma 1)
- LAMA4 (laminin subunit alpha 4)
- SMAD3 (SMAD family member 3)
- IMMP2L (inner mitochondrial membrane peptidase subunit 2)
- SEPTIN9 (septin 9)
- ITGA2 (integrin subunit alpha 2)
- HMGA2 (high mobility group AT-hook 2)
- HNRNPA2B1 (heterogeneous nuclear ribonucleoprotein A2/B1)
- CCSER1 (coiled-coil serine rich protein 1)
- FHIT (fragile histidine triad diadenosine triphosphatase)
- DOCK5 (dedicator of cytokinesis 5)
- VCL (vinculin)
- USP9X (ubiquitin specific peptidase 9 X-linked)
- AKAP13 (A-kinase anchoring protein 13)
- ABR (ABR activator of RhoGEF and GTPase)
- TPT1 (tumor protein, translationally-controlled 1)
- EFNB2 (ephrin B2)
- GPHN (gephyrin)
- LAMC2 (laminin subunit gamma 2)
- SGMS2 (sphingomyelin synthase 2)
- EMP1 (epithelial membrane protein 1)
- PPP3CA (protein phosphatase 3 catalytic subunit alpha)
- CMIP (c-Maf inducing protein)
- HSP90AA1 (heat shock protein 90 alpha family class A member 1)
- DCBLD2 (discoidin, CUB and LCCL domain containing 2)
- RAD51B (RAD51 paralog B)
- ATL2 (atlastin GTPase 2)
- CLIP2 (CAP-Gly domain containing linker protein 2)
- ZSWIM6 (zinc finger SWIM-type containing 6)
- ANKRD17 (ankyrin repeat domain 17)
- CUX1 (cut like homeobox 1)
- MACF1 (microtubule actin crosslinking factor 1)
- SLC30A10 (solute carrier family 30 member 10)
- NUP50 (nucleoporin 50)
- PHF14 (PHD finger protein 14)
- SFPQ (splicing factor proline and glutamine rich)
- SMYD3 (SET and MYND domain containing 3)
- PITPNC1 (phosphatidylinositol transfer protein cytoplasmic 1)
- TNS3 (tensin 3)
- JARID2 (jumonji and AT-rich interaction domain containing 2)
- AREG (amphiregulin)
- EXT1 (exostosin glycosyltransferase 1)
- GATAD2A (GATA zinc finger domain containing 2A)
- SYNE2 (spectrin repeat containing nuclear envelope protein 2)
- YWHAZ (tyrosine 3-monooxygenase/tryptophan 5-monooxygenase activation protein zeta)
- EPB41L2 (erythrocyte membrane protein band 4.1 like 2)
- EIF4G3 (eukaryotic translation initiation factor 4 gamma 3)
- CREB5 (cAMP responsive element binding protein 5)
- MBOAT2 (membrane bound glycerophospholipid O-acyltransferase 2)
- IGSF9B (immunoglobulin superfamily member 9B)
- MPRIP (myosin phosphatase Rho interacting protein)
- ATXN1 (ataxin 1)
- OSBPL10 (oxysterol binding protein like 10)
- HOMER1 (homer scaffold protein 1)
- ANXA2 (annexin A2)
- WWOX (WW domain containing oxidoreductase)
- SORL1 (sortilin related receptor 1)
- WWC1 (WW and C2 domain containing 1)
- IER3 (immediate early response 3)
- ZBTB20 (zinc finger and BTB domain containing 20)
- RRM2 (ribonucleotide reductase regulatory subunit M2)
- DPY19L1 (dpy-19 like C-mannosyltransferase 1)
- PARD3B (par-3 family cell polarity regulator beta)
- NFE2L2 (NFE2 like bZIP transcription factor 2)
- CALM1 (calmodulin 1)
- TRAF3 (TNF receptor associated factor 3)
- HERC4 (HECT and RLD domain containing E3 ubiquitin protein ligase 4)
- EXOC4 (exocyst complex component 4)
- EIF4A1 (eukaryotic translation initiation factor 4A1)
- FHL2 (four and a half LIM domains 2)
- DSPP (dentin sialophosphoprotein)
- RABGAP1L (RAB GTPase activating protein 1 like)
- TENM3 (teneurin transmembrane protein 3)
- VMP1 (vacuole membrane protein 1)
- ATP2B1 (ATPase plasma membrane Ca2+ transporting 1)
- MAP3K20 (mitogen-activated protein kinase kinase kinase 20)
- SLC12A2 (solute carrier family 12 member 2)
- MTAP (methylthioadenosine phosphorylase)
- RABGEF1 (RAB guanine nucleotide exchange factor 1)
- ST14 (ST14 transmembrane serine protease matriptase)
- JMJD1C (jumonji domain containing 1C)
- MTUS1 (microtubule associated scaffold protein 1)
- PRKN (parkin RBR E3 ubiquitin protein ligase)
- SLC4A7 (solute carrier family 4 member 7)
- CD9 (CD9 molecule)
- NAB1 (NGFI-A binding protein 1)
- RAB10 (RAB10, member RAS oncogene family)
- TRIO (trio Rho guanine nucleotide exchange factor)
- CPOX (coproporphyrinogen oxidase)
- KSR2 (kinase suppressor of ras 2)
- MAP4K4 (mitogen-activated protein kinase kinase kinase kinase 4)
- NCEH1 (neutral cholesterol ester hydrolase 1)
- CSNK1A1 (casein kinase 1 alpha 1)
- KLF12 (KLF transcription factor 12)
- DST (dystonin)
- SIK3 (SIK family kinase 3)
- CARMIL1 (capping protein regulator and myosin 1 linker 1)
- APLP2 (amyloid beta precursor like protein 2)

Decreased expression (100):
- CD55 (CD55 molecule (Cromer blood group))
- CD36 (CD36 molecule (CD36 blood group))
- HSPA5 (heat shock protein family A (Hsp70) member 5)
- GOLGA4 (golgin A4)
- RPS6 (ribosomal protein S6)
- RUNX2 (RUNX family transcription factor 2)
- GPRC5A (G protein-coupled receptor class C group 5 member A)
- PDE4B (phosphodiesterase 4B)
- GAPDH (glyceraldehyde-3-phosphate dehydrogenase)
- P4HA1 (prolyl 4-hydroxylase subunit alpha 1)
- TXNRD1 (thioredoxin reductase 1)
- RNF43 (ring finger protein 43)
- PHLDA1 (pleckstrin homology like domain family A member 1)
- EEF2 (eukaryotic translation elongation factor 2)
- LMO7 (LIM domain 7)
- TOP1 (DNA topoisomerase I)
- MKI67 (marker of proliferation Ki-67)
- RPL35A (ribosomal protein L35a)
- PKM (pyruvate kinase M1/2)
- PPP2R2A (protein phosphatase 2 regulatory subunit Balpha)
- EREG (epiregulin)
- FLOT1 (flotillin 1)
- RBPJ (recombination signal binding protein for immunoglobulin kappa J region)
- RPL34 (ribosomal protein L34)
- COG5 (component of oligomeric golgi complex 5)
- RPLP1 (ribosomal protein lateral stalk subunit P1)
- PDIA3 (protein disulfide isomerase family A member 3)
- MAP4K5 (mitogen-activated protein kinase kinase kinase kinase 5)
- USP3 (ubiquitin specific peptidase 3)
- ZNF292 (zinc finger protein 292)
- IGFBP3 (insulin like growth factor binding protein 3)
- RPL23 (ribosomal protein L23)
- RPLP2 (ribosomal protein lateral stalk subunit P2)
- NBAS (NBAS subunit of NRZ tethering complex)
- MT2A (metallothionein 2A)
- RPS27 (ribosomal protein S27)
- HSP90AB1 (heat shock protein 90 alpha family class B member 1)
- MGAT5 (alpha-1,6-mannosylglycoprotein 6-beta-N-acetylglucosaminyltransferase)
- MDM2 (MDM2 proto-oncogene)
- MAP3K2 (mitogen-activated protein kinase kinase kinase 2)
- EDAR (ectodysplasin A receptor)
- MATR3 (matrin 3)
- NDRG1 (N-myc downstream regulated 1)
- RPS19 (ribosomal protein S19)
- OXR1 (oxidation resistance 1)
- PLAUR (plasminogen activator, urokinase receptor)
- RPL32 (ribosomal protein L32)
- HSPD1 (heat shock protein family D (Hsp60) member 1)
- HMGA1 (high mobility group AT-hook 1)
- UBE2D3 (ubiquitin conjugating enzyme E2 D3)
- KDM6A (lysine demethylase 6A)
- LOC112694756 (uncharaterized LOC112694756)
- PNISR (PNN interacting serine and arginine rich protein)
- GARS1 (glycyl-tRNA synthetase 1)
- DDB2 (damage specific DNA binding protein 2)
- TOP2A (DNA topoisomerase II alpha)
- TNFRSF10B (TNF receptor superfamily member 10b)
- GLG1 (golgi glycoprotein 1)
- RPS16 (ribosomal protein S16)
- PTMA (prothymosin alpha)
- TMSB10 (thymosin beta 10)
- RAD21 (RAD21 cohesin complex component)
- SLC7A11 (solute carrier family 7 member 11)
- PHIP (PHIP subunit of CUL4-Ring ligase complex)
- RPL28 (ribosomal protein L28)
- EEF1A1 (eukaryotic translation elongation factor 1 alpha 1)
- RAB6A (RAB6A, member RAS oncogene family)
- RPL35 (ribosomal protein L35)
- SF3B2 (splicing factor 3b subunit 2)
- NUP58 (nucleoporin 58)
- GDF15 (growth differentiation factor 15)
- RPS14 (ribosomal protein S14)
- ASNS (asparagine synthetase (glutamine-hydrolyzing))
- FERMT1 (FERM domain containing kindlin 1)
- BAZ1B (bromodomain adjacent to zinc finger domain 1B)
- RPS2 (ribosomal protein S2)
- RPS21 (ribosomal protein S21)
- GNAT3 (G protein subunit alpha transducin 3)
- OSBPL3 (oxysterol binding protein like 3)
- ESYT2 (extended synaptotagmin 2)
- NEK7 (NIMA related kinase 7)
- YBX1 (Y-box binding protein 1)
- TAF15 (TATA-box binding protein associated factor 15)
- RPS25 (ribosomal protein S25)
- RNF145 (ring finger protein 145)
- ERO1A (endoplasmic reticulum oxidoreductase 1 alpha)
- ZMYM2 (zinc finger MYM-type containing 2)
- ANAPC5 (anaphase promoting complex subunit 5)
- KDM3A (lysine demethylase 3A)
- AXIN2 (axin 2)
- WARS1 (tryptophanyl-tRNA synthetase 1)
- PUM2 (pumilio RNA binding family member 2)
- POLR2A (RNA polymerase II subunit A)
- RPS15 (ribosomal protein S15)
- GCLC (glutamate-cysteine ligase catalytic subunit)
- FTH1 (ferritin heavy chain 1)
- ATP5F1B (ATP synthase F1 subunit beta)
- FCHSD2 (FCH and double SH3 domains 2)
- RPS5 (ribosomal protein S5)
- CEP152 (centrosomal protein 152)

Gene list: Norepinephrine (hydrochloride)_SW48
Norepinephrine (hydrochloride) perturbation in SW48 cell line (Tahoe Therapeutics)
